Gene set: Sulindac-23 mg/kg in Corn Oil-Rat-Kidney-0.25d
Species: Rattus norvegicus
Database: Enrichr library DrugMatrix
Set type: genes differentially expressed in rat or human cells and tissues after a compound
Resource: https://ntp.niehs.nih.gov/drugmatrix/

Up-regulated or higher (371):
Abca2 Acaa1b Acad8 Acsm2 Acy1 Acyp1 Adi1 Adora3 Afg3l2 Agxt2 Aif1 Akap17a Akap4 Akr7a3 Alas2 Amhr2 Ammecr1l Anapc11 Ankmy2 Ankrd13c Anp32a Anpep Apcs Apoo Aqp7
Arf4 Arhgap27 Arl1 Arl8a Arl8b Aspg Atp2b1 Atp5f1d Atp5mc3 Atp5pb Atp6v0b Avpr2 Bambi Banf1 Bcas2 Bckdhb Bend5 Bet1l Bkgd Bola3 Brd3 Bri3 Bsg C10h5orf15 C5h1orf210
Ca2 Calb1 Calm3 Ccdc47 Cd63 Cdc42 Cdk1 Cdk20 Ces1c Ces1e Chmp6 Chst10 Ciao2b Cib1 Cisd1 Cltrn Cndp1 Cnpy3 Col14a1 Col6a3 Coprs Cops4 Cox5a Cox7a2l Cox7b
Cpq Cpt1a Creg1 Creld2 Crym Cth Ctsh Ctss Cx3cl1 Cxhxorf38 Cxxc5 Cyb5a Cyb5b Cycs Cyp2c11 Dao Decr1 Dhrs11 Dio1 Dnajc9 Dnpep Dohh Dpp7 Dpys Dram2
Dusp7 Echdc2 Eef1b2 Eef2 Ehd1 Eln Emc10 Erlec1 Erp29 Ethe1 Exosc5 Fahd1 Fahd2a Farsb Fbln5 Fh Fmc1 Fmo1 Fn3k Fundc1 Fuom G0s2 G6pc1 Gadd45a Gal
Galnt11 Gamt Gc Gclm Ghdc Gk Glmp Glod5 Glyatl2 Gpm6a Gpr21 Gpx3 Gripap1 Grpel1 Gsr Gsta2 Gstm1 Gsta3 Gstt3 Guk1 H1f0 Haao Hadh Hao2 Hexa Hibadh
Hikeshi Hmga2 Hmgn1 Hnmt Hnrnph3 Hoga1 Hrg Hsd11b2 Hspa8 Hspe1 Ibsp Idh3g Immt Inhbe Irak2 Kcna2 Kynu Lamp1 Lamtor2 Larp7 Lhpp LOC100912041 LOC103690178 LOC302085 Luc7l2
Maf Maged2 Manba Map3k12 Mccc1 Mdh1 Med1 Med25 Mettl3 Mfn2 Mgat3 Mlycd Mme Mmp14 Mmp2 Mob4 Mocs1 Mpc1 Mpnd Mrfap1 Mrpl21 Mrpl28 Mrpl41 Mrpl42 Mrps25
Mrps5 Mrps7 Msl2 Napa Nat8f3 Ndrg1 Ndufa10l1 Ndufa5 Ndufaf3 Ndufb11 Ndufb5 Ndufb7 Ndufv2 Necap1 Nedd8 Nek7 Nfib Nherf1 Nid2 Nlgn2 Nlrp6 Npm1 Nptxr Nubp1 Nudt16l1
Odc1 Osgin1 Ostf1 Ovca2 Pabir1 Pacc1 Pacsin2 Paxx Pbld1 Pcbp1 Pcbp4 Pck1 Pdcd6 Pdia3 Pdpk1 Pdzk1ip1 Pecr Perp Pgam1 Pgcka1 Phb2 Plpbp Pmp22 Pnrc1 Polr2i
Popdc2 Ppargc1a Ppp1ca Ppp1cc Ppp1r1a Ppp1r1b Prdx2 Prodh2 Prph Psma6 Psmd6 Psme2 Psph Ptgr2 Pth2r Ptpn23 Pyroxd2 Rab11a Rab11fip3 Rab5if Ran Rarres2 Rassf5 Rbis Rbpms2
Ren RGD1564906 RGD1565157 Rhoc Rnaset2 Rnf181 Rnf5 Rpl23 Rpl39 Rps19 Rps6 Rpsa Rraga RT1-DMb S100a16 Sap130 Sat2 Scn4a Sdf4 Sec22a Sec22b Selenof Sephs2 Setd3 Shmt2
Slc17a5 Slc22a1 Slc25a25 Slc25a4 Slc29a3 Slc2a5 Slc3a1 Slc3a2 Slc7a9 Smagp Snrnp25 Snrpel1 Sostdc1 Spp1 Srsf5 Ssb Ssna1 St3gal6 Stmn1 Sub1 Sugp2 Sult1c2a Dst Tacr1 Taf11
Taf13 Tagln Tars1 Tbca Tent4b Thada Timm23 Tm9sf2 Tmcc2 Tmed9 Tmem11 Tmem14c Tmem183a Tmem248 Tmem254 Tmem50a Tmlhe Tnfsf12 Tns1 Tpt1 Trir Tspan8 Ttc1 Txn1 Tyrobp
Ubl4a Ubxn6 Ugdh Unc50 Uqcrc2 Urod Usp5 Uty Vamp2 Vapb Vps29 Wbp2 Wdr12 Xpo1 Yipf5 Yrdc Ywhah Zfp36l2 Zfp746 Zfx

Down-regulated or lower (229):
Aadat, Abhd14a, Acaa2, Acadm, Acadvl, Acat1, Acly, Acsl4, Acta2, Agpat1, Ahcy, Aifm1, Akr1a1, Alad, Amfr, Araf, Aspa, Atp1b1, Atp5f1a, Atp5f1c, Atp6ap2, Atp6v1a, Bckdk, Bnip3l, Bola1,
Brox, Btf3, Bzw1, Calml4, Ccn2, Ccz1, Cdh1, Cdv3l1, Cfap20, Chd8, Chpt1, Ciapin1, Clta, Cltc, Cmbl, Cmtr1, Cnn3, Coa5, Col4a5, Commd9, Comt, Copz1, Cpeb4, Cr1l, Crat,
Cryab, Cryz, Cstb, Ctsl, Cuta, Cxcl12, Cyp4f6, Dcn, Dcxr, Defb1, Dock8, Dpp4, Dus1l, Eci3, Egf, Egln1, Eif2b4, Eif2s1, Eif2s2, Eif3g, Emc3, Enpep, Ephx2, Etnk1, Ezr,
Fam111a, Fam120a, Fhl2, Fth1, Furin, Fxyd2, Galm, Gatm, Ggh, Glb1, Glul, Grn, Gstp1, Hif1a, Hnrnpm, Hspa5, Htra1, Igfbp5, Ip6k1, Irf2bpl, Jade1, Jtb, Kdelr2, Kifc1, Klk1b3,
Krt7, Lage3, Larp4b, Ldha, Lgals8, Lmbrd1, LOC100910973, LOC690109, Lrp2, Lrpap1, Lyplal1, Manbal, Map4k3, Mat2b, Mdh2, Me1, Mgp, Minpp1, Mmp9, Mpp1, Msrb1, Mtarc2, Mtmr11, Nap1l4, Ncln,
Ndfip1, Ndufa3, Ndufaf8, Ndufb8, Ndufs7, Nedd4, Ninj1, Nisch, Nit1, Nit2, Nnt, Nudt4, Pah, Pcca, Pccb, Pex13, Plac8, Plbd2, Plcg1, Pmpca, Podxl, Pon2, Ppp1cb, Ppp2cb, Prdx1,
Prr13, Psma4, Psma5, Psmb7, Psmd2, Psme4, Pts, Puf60, Rab11fip5, Rab29, Rad23b, Retsat, RGD1561181, Rida, Rin2, Rnpep, Rnps1, Rpl10, Rpl12, Rpl35a, Rpl6, Rps10, Rps11, Rps15, Rps17,
Rps20, Rps3a, Rps5, Rps8, Rsrc2, S100a1, S100a4, Scoc, Sdhb, Sdhd, Septin2, Septin4, Serp1, Sert1, Sfpq, Shisa5, Slc19a1, Slc22a18, Slc22a2, Slc25a10, Slc25a30, Slc38a2, Slc6a18, Slc7a12, Smndc1,
Snrpb, Sparcl1, Spcs3, Spp2, Src, Srrm2, Stmp1, Stt3b, Tagln2, Tceal9, Tgm2, Timm13, Tmed7, Tmem126a, Tmem167b, Tmem223, Tmem252, Tomm20, Tprg1l, Tsc22d4, Ube2b, UGT1A6, Umod, Use1, Vdac3,
Vkorc1, Wdr83os, Ythdf3, Zwint
